Set: K562 UNC0379 1ΜM 24H
Species: Homo sapiens
Database: Enrichr library Sciplex Drug Perturbation Signatures 2025
Set type: genes differentially expressed after treatment with a drug or compound
Resource: https://jaspar.elixir.no/

Up-regulated or higher (498):
ABCC4, ABHD5, ACER3, ACSM3, AFF1, AFG1L, AFG2A, AGAP1, AHCYL2, AHI1, AIG1, AKAP9, ALDH1A2, ALKBH5, ANAPC16, ANK1, ANK3, ANKS6, ANO6, ANXA11, AP2S1, APBA2, APH1B, APOC1, AQR,
ARHGAP21, ARHGEF2, ARID2, ARID4B, ASCC1, ASPM, ASXL2, ATIC, ATL2, ATM, ATP1A4, ATP1B3, ATP2A2, ATP6V1C1, ATXN2, AVL9, BAIAP2, BAZ2B, BCL6, BCR, BDP1, BFAR, BLTP2, BMP2K, BNIP2,
BRIP1, CAMKMT, CAND1, CAPN7, CAVIN1, CCDC137, CCDC82, CCDC88A, CCNY, CD53, CDC27, CDC73, CDK17, CDK5RAP2, CDK6, CELF1, CENPP, CEP104, CEP57L1, CEP76, CHD9, CHEK1, CHIC2, CHML, CHPT1,
CLASRP, CLCN3, CLCN4, CLIC4, CNKSR3, CNOT6, COA1, COG5, CREB3L2, CTBP2, CTDSPL2, CTNNAL1, CTPS1, CUL1, CUL5, CUX1, CYB5R4, CYRIB, CYTH1, DAG1, DCAF10, DCAF12, DCAF6, DDX10, DEGS1,
DENND4A, DGCR8, DHCR24, DHX29, DIAPH1, DNA2, DNAJB14, DNAJB6, DNAJC1, DNAJC21, DNAJC8, DNAJC9, DOCK2, DSCAM, DYM, E2F3, EEF1D, EIF4E, ELF2, ELF4, EML4, EMSY, ENSA, EP300, EPB41,
EPS15L1, ERBIN, ERC1, ERP44, EXOC3L2, EXOC6B, EZH2, FAM135A, FAM13A, FAM13B, FAM171A1, FAM193A, FAM222B, FAM78A, FAM78B, FASN, FASTKD1, FBXO11, FBXO34, FBXO42, FBXW11, FLNC, FOXO3, FOXP1, FTH1,
FYCO1, FYRD1, GABRG3, GALNT5, GATAD2B, GCN1, GDNF, GIGYF2, GLUL, GMEB1, GMPR, GMPS, GNGT1, GOLGA4, GOLGB1, GOLIM4, GPATCH8, GPC6, GSE1, GTF3C1, HDAC4, HEATR1, HERC3, HIPK1, HMGXB4,
HNRNPD, HNRNPR, HOMER1, HSPA8, IARS2, IGF2BP3, IL27RA, INTS6, INVS, IPO9, IST1, ITGA5, ITGB1, IWS1, JMJD1C, JUP, KANSL1, KAT6A, KATNIP, KHDRBS1, KIF13A, KIF2A, KIN, KLC1, KMT2A,
KRT8, KYAT1, LARP4B, LATS1, LCORL, LDB2, LDHA, LETM1, LIN28B, LONP2, LRBA, LRP10, LRPPRC, LRRC61, LRRC7, LSR, LUC7L3, LYN, LYPLA1, M6PR, MACROH2A1, MAFG, MAN1A1, MANBA, MAP2K2,
MAP2K5, MAP4K3, MAPK1, MARCHF3, MAST2, MATR3, MBNL1, MBTD1, MCTS1, MDN1, MEIOB, MGA, MIB1, MLXIP, MMS22L, MRPL19, MRPS35, MRTFA, MSI2, MTREX, MXI1, MYLIP, MYO16, MYO3B, NAA15,
NAMPT, NCAM2, NCOA7, NECTIN2, NEDD4, NEDD4L, NETO2, NF1, NFAT5, NFATC1, NFATC2, NFATC2IP, NFATC3, NIPA1, NIPBL, NKTR, NLRP1, NPAS1, NPEPPS, NR2C2, NR6A1, NSD1, NSD3, NSRP1, NUFIP2,
NUMA1, OLA1, ORC4, OSBPL8, OXCT1, PARP12, PCCA, PCMT1, PDSS2, PEAK1, PHIP, PHLPP1, PHTF2, PI4KA, PICALM, PIGU, PIK3CG, PKM, PKP4, PLCD1, PLEKHA5, PNPLA8, POLE, PPA2, PPIA,
PPIL4, PPM1E, PPP1R10, PPP1R12B, PPP1R9B, PPP2R1B, PPP2R5C, PPP6R1, PPP6R3, PRCC, PRKAR2A, PRKCA, PRKDC, PRR14L, PSMD1, PSMD11, PTAR1, PTDSS1, PTGES3, PTPRJ, PUM1, QKI, QPRT, RAB1A, RAPGEF2,
RBBP6, RBM15, RBM28, RBM4, RBMX, RCC1, RCOR3, RERE, RERG, RFX3, RFX7, RHEB, RHOBTB3, RICTOR, RNF11, RNF149, RNF24, RNF38, RPL5, RPS12, RPS17, RPS23, RREB1, RSBN1, RSBN1L,
RTTN, RYBP, SCAI, SCFD2, SEC24C, SEMA4B, SERP1, SF3B3, SFMBT2, SH3BP5, SHTN1, SLC12A6, SLC19A2, SLC22A23, SLC25A16, SLC25A2, SLC25A21, SLC25A23, SLC29A2, SLC2A13, SLC2A3, SLC38A6, SLC39A11, SMAD3, SMARCC1,
SMG5, SMIM44, SMURF2, SNX1, SNX25, SORT1, SOS1, SOX6, SP2, SPC25, SPOP, SPPL3, SPRED2, SQSTM1, SRP54, SRPK1, SRPK2, SRRM1, SRSF4, SSBP3, ST3GAL2, ST6GAL1, STIM1, STK38, STON2,
STX2, STX5, SUSD1, SYMPK, SYNJ2, TAF13, TAOK1, TARS2, TASOR2, TAX1BP1, TBC1D23, TBCD, TCERG1, TCF20, TEAD1, TECPR2, TESK2, TET3, TIAM2, TIMP1, TLE3, TLN1, TMCC1, TMEM131, TMEM165,
TMEM170A, TMEM182, TMEM245, TMEM38B, TMEM41A, TMPO, TNFRSF10A, TNIK, TNNT1, TNRC6B, TRA2A, TRAK1, TRAM2, TRAP1, TRAPPC10, TRAPPC9, TRIP4, TRNAU1AP, TSLIG1, TTF1, TTL, TTLL7, TUBA1B, UBE2D3, UBE2K,
UBE2O, UBR2, UBR5, UBXN7, UNC13D, UNC45A, URGCP, USP15, USP25, USP33, USP47, USP48, USP6NL, USP8, UTP20, VAC14, VAPB, VPS13B, VPS8, VTI1A, WARS1, WASL, WDFY1, WDFY3, WDHD1,
WDR33, WDR4, WDR59, WNT5B, WSB1, WT1, XPR1, XRCC3, XRN1, YIPF4, YWHAQ, ZBTB35, ZBTB7A, ZCCHC10, ZFC3H1, ZMYM4, ZNF124, ZNF143, ZNF207, ZNF236, ZNF586, ZNRF3, ZRANB3

Down-regulated or lower (498):
CCT3, MPC1, TMEM87A, RPL28, NUP205, GTF2IRD1, FLNA, TAF15, CR1L, SIL1, CSE1L, OPHN1, PRELID2, RASA2, ZNF609, UBA1, CSMD1, ZNF398, IGSF1, MRPL13, RPL36, SERBP1, SLF2, NGLY1, ESRRB,
ENO1, MRTFB, MIPOL1, YEATS2, KMT2C, PTPN12, STXBP5, BRAT1, SRBD1, PPIB, RC3H1, NLK, HBG1, LRP8, NMU, HBE1, PARD3, SLC6A6, EIF2AK4, RBM41, RPRD2, TPR, SDCCAG8, GNPDA1, ASPH,
CCDC12, EIF4EBP1, LMBRD1, GLRX3, RPS2, GRB10, TMBIM6, RHOA, RBL1, CENPF, MUSK, ZC3H3, ARID1B, BRAF, SET, NFX1, PTPRS, NR1H2, ADGRV1, RPN2, BCOR, SLC25A1, PHF3, R3HDM1, ATL3,
PIP4K2A, KDM5A, CKAP5, RCC2, SLC4A2, NSUN4, EIF3I, SEPTIN9, RPS5, ACYP2, NUSAP1, TYW1B, RAB22A, RPS6, DIP2B, AK1, CCDC91, TMEM135, BPTF, SON, RANBP9, RPL8, DNAJC7, ESYT2, RPS21,
NQO2, SNRPB, ASH1L, NIPSNAP2, PRKRIP1, THOC2, BCAP29, ZFPM2, LDLR, RASSF3, XPO7, ZC3HAV1, SCARB1, NCAPD2, TSC22D2, PPARGC1B, SACK1A, CNOT10, SMG6, GPCPD1, KYAT3, TPM4, ABCC5, FOXJ3, HEPH,
ANKRD11, USP32, TFPI, NBEAL1, ARHGEF12, ST8SIA6, AGPAT3, RPS8, MCM4, MPHOSPH10, LUC7L, TAOK3, VPS13A, DBF4B, NUP160, HERC2, ACAP2, RBBP4, HBG2, NANS, RAP1GDS1, BRCA1, PACSIN2, BRK1, CBFB,
LARS2, MORC2, RBM14-RBM4, AGPAT5, XRCC5, KDM4C, MAPKAP1, WRN, HNRNPU, TNRC18, DARS1, RPSA, ECHDC1, ATXN7L1, HNRNPLL, MRPS27, SUCLG2, CDC14A, GINM1, ANP32B, COASY, KIAA1328, FAM168B, NBAS, RPS3,
GGA2, FRS2, NUMB, SSH2, SHLD2, TRIM24, STX8, ANKRD17, WWOX, KLHDC10, POLA1, STEAP1B, MKLN1, RNGTT, RABEP2, FDPS, RBM25, POM121, PHF14, SPG11, HMGCR, GTF2H1, PITPNA, BLM, AOPEP,
SLTM, CANX, HACD3, PFN1, ITFG1, BAZ2A, SLC25A3, GLMN, PTP4A2, CDC5L, PIK3CB, PUS7, GAPDH, MED12, FANCI, IMMP2L, PA2G4, HMGA1, RPL30, FANCD2, PDPK1, EIF5B, ATF7IP, JARID2, CTSC,
H3-3B, TRUB2, FHIT, RPL7L1, HOMER2, DESI2, PNPT1, TXN2, MED15, CERS6, TAPBP, GSTP1, CASS4, MAGI3, ARFGEF1, KIF18B, ZMPSTE24, CCNF, NRDC, NSMCE2, PABPC1, ARFGEF2, LAPTM5, UQCRH, FER,
ROCK2, NUP85, CHCHD3, MAPKAPK5, SYCP2, AKAP11, HSP90AA1, SLAIN2, NEMF, BCL2L1, LBR, GLYR1, NDUFB7, UBE2H, RPS14, HSPD1, BSG, KNL1, CDCA2, ACTR3, MAGT1, SETD5, MTDH, CCDC57, ELP6,
DHDDS, R3HDM2, TMEM108, RAB6A, TBL1X, METTL15, MBD5, ZNF518A, P4HA1, NT5C2, RPLP0, PPP4R1, CA8, SLC38A10, PTRH2, TUBA1C, NCOA3, SREBF2, CHD1L, SSR1, GPBP1L1, CATSPER2, ARHGAP11B, UQCRC2, ITFG2,
RAB3GAP2, RORA, LRPAP1, PDS5A, TMEM192, TMSB10, WDPCP, SPIDR, FBXW7, RPL19, HSPA5, NARS2, XXYLT1, RPS29, SLC44A2, MYADM, TFCP2, TSEN2, COMT, TMOD1, ABHD3, COX8A, PCCB, KIF14, TXNRD1,
PCDH9, AFMID, GSK3B, ANXA7, YAF2, PHF21A, FBXL17, TNPO3, CAPZB, SUMF2, ASAP1, GLG1, MBD4, G3BP1, ERI3, RPS4X, SNRNP70, PHACTR4, TYK2, HIP1, CNOT1, RIC1, NCR3LG1, SCLT1, SORCS1,
MKI67, LEPROT, ZNF431, ZNF292, GFM2, EPRS1, ATP2B4, ANAPC5, DCAF5, BIRC6, LTBP1, ST13, CADM2, PRKCB, TOP2A, HSP90B1, PARK7, DLG1, SLC6A8, CLPTM1, VWA8, RBM33, ADNP, PRRC2C, SLC1A5,
ANO10, BRD10, NIBAN1, FAF1, HNRNPA3, RUNX1, IDE, STAT5B, SMPD4, WDR26, GAB2, GOLPH3, SLC38A1, EPHB6, YARS1, TUBB, LLGL2, SETD2, MACC1, TNFAIP8, EPC2, SBNO1, ARHGAP6, FUT8, KCTD11,
SH3D19, IMMP1L, ZEB2, CDCP1, ADSS2, H2AC6, STK24, TOMM70, PPIL2, UBA52, YES1, CAPZA1, PARP4, MTX2, GART, CCT5, CDK12, PARPBP, HDGF, CAPN2, MICAL3, VWDE, RSL24D1, DROSHA, ZC3HC1,
EXOC4, MED27, MAP3K14, CALR, SMAD2, GSTCD, ANXA2, RSRC1, SUPT3H, MDM2, P4HB, NAV1, OGA, RPL18, ZMYND8, MSN, PARD3B, VPS72, SCD, PHC3, UBL4A, GFPT1, SLC25A33, TFF1, ERGIC1,
CYFIP1, UGGT1, MAN1A2, TTC7B, TBC1D22A, NALF1, RHOH, RAB7A, RAB10, TRMT2B, BCAT1, ARHGAP18, GPHRA, ELOVL6, MYO9B, SNRNP40, HOOK3, CD81, LETMD1, XRCC2, ERGIC3, NOP58, FTL, RBM20, SGTA,
CDC25C, DNASE2, HDLBP, STMN1, PRKCSH, SPATS2L, ZFAND3, DSTYK, ACTR2, UBE3D, EVI5, UCHL5, ELOVL5, TKT, XPO4, ETF1, UBE2D2, TAF1, NDC80, DNAJC2, RTN4, RELN, MCL1
